# BRD-A39996500_radicicol_LNCAP_3_h_3.33_um

Organism: Homo sapiens
Source: Harmonizome dataset LINCS L1000 CMAP Signatures of Differentially Expressed Genes for Small Molecules
Set type: small molecule perturbation
Association: gene-small molecule associations by differential expression of gene following small molecule perturbation
Measurement: gene expression by L1000 assay

Increased expression (47):
1060P11.3, ADIRF, ANXA6, CCN2, CD27, CHAC1, CHORDC1, CHST15, COBL, DDIT3, DDIT4, DNAJA1, DNAJB1, DNAJB4, DNAJB9, DUSP2, EGR1, EIF5A, EPS8, FKBP11, GPER1, GPM6B, HERPUD1, HMOX1, HSP90B1,
HSPA13, HSPA1A, HSPA5, HSPA6, HSPB8, HSPH1, IGKV1-5, JMJD6, MATN2, MEF2C, MSLN, NEAT1, NPR3, NUPR1, PAPSS2, SCRG1, SDF2L1, SEL1L3, SERPINH1, SLC16A7, VCAM1, VEGFA

Decreased expression (30):
ADI1 APOA1 APOH AZGP1 BEX1 CADM1 CCNB1 CD36 COL4A5 CPS1 CST1 CYB5A DHRS2 EIF5 F3 FGB FGG GAL GRB7 IGSF3 JADE2 KLF9 KYNU LPL NFKBIA
SESN1 TFAP2B TM4SF1 TOX3 TYRP1
